Organism: Mus musculus
Source: LncRNA2Target, expression changes after lncRNA knockdown or overexpression

Genes that go up (15):
- Acta1 (actin alpha 1, skeletal muscle)
- Cldn5 (claudin 5)
- Cobl (cordon-bleu WH2 repeat)
- Diablo (diablo, IAP-binding mitochondrial protein)
- Gm11865 (predicted gene 11865)
- Gm18227 (predicted gene, 18227)
- Gm18340 (predicted gene, 18340)
- Gm31663 (predicted gene, 31663)
- Gm34585 (predicted gene, 34585)
- Gm35368 (predicted gene, 35368)
- Gm8838 (predicted gene 8838)
- Gm8935 (predicted pseudogene 8935)
- Lrig3 (leucine-rich repeats and immunoglobulin-like domains 3)
- Slc24a4 (solute carrier family 24 (sodium/potassium/calcium exchanger), member 4)
- Zfp987 (zinc finger protein 987)

Genes that go down (4):
- Tmlhe (trimethyllysine hydroxylase, epsilon)
- 4930597L12Rik (RIKEN cDNA 4930597L12 gene)
- Fbxo8 (F-box protein 8)
- Zfp536 (zinc finger protein 536)

Experiment: lncRNA041249 experiment 261
